# BRD-K73261812_-666_HEPG2_6.0_h_10.0_um

Organism: Homo sapiens
Source: Harmonizome dataset LINCS L1000 CMAP Signatures of Differentially Expressed Genes for Small Molecules
Set type: small molecule perturbation
Association: gene-small molecule associations by differential expression of gene following small molecule perturbation
Measurement: gene expression by L1000 assay

Increased expression (56):
1060P11.3, AARS1, ADD3, ALCAM, ASNS, ATF3, ATF4, BIRC3, BTG1, CD9, CHIC2, CUX1, DDIT4, DUSP5, DUSP6, GPRC5A, GSE1, HES1, HPSE, ID1, ID4, IER3, LGALS1, MALL, MAP1B,
MAP4K4, MT1E, MT1F, MT1G, MT1X, MTHFD2, MYO10, NEBL, NRCAM, PCK2, PDGFA, SAT1, SERPINE1, SLC16A3, SLC7A11, SLCO1B3, SLCO2A1, SPRED2, SRC, STC2, TARS1, TES, THBD, THBS1, TKTL1,
TRIB1, TRIB3, TXNRD1, VEGFA, YARS1, ZBTB35

Decreased expression (23):
- CCDC86 (coiled-coil domain containing 86)
- CCN5 (cellular communication network factor 5)
- CLTB (clathrin light chain B)
- DNAJB6 (DnaJ heat shock protein family (Hsp40) member B6)
- ENPP2 (ectonucleotide pyrophosphatase/phosphodiesterase 2)
- FAM3C (FAM3 metabolism regulating signaling molecule C)
- HOXC6 (homeobox C6)
- HSP90AA1 (heat shock protein 90 alpha family class A member 1)
- HSPA1A (heat shock protein family A (Hsp70) member 1A)
- HSPA8 (heat shock protein family A (Hsp70) member 8)
- HSPH1 (heat shock protein family H (Hsp110) member 1)
- IL17RB (interleukin 17 receptor B)
- KIF20A (kinesin family member 20A)
- LY6D (lymphocyte antigen 6 family member D)
- MAN1A1 (mannosidase alpha class 1A member 1)
- PAM (peptidylglycine alpha-amidating monooxygenase)
- PCNA (proliferating cell nuclear antigen)
- RPL37A (ribosomal protein L37a)
- S100A8 (S100 calcium binding protein A8)
- SLC25A14 (solute carrier family 25 member 14)
- TFRC (transferrin receptor)
- THBS2 (thrombospondin 2)
- TRIM29 (tripartite motif containing 29)
